Gene set: LJP006 MCF7 3H-Y-39983-10
Species: Homo sapiens
Database: Enrichr library LINCS L1000 Chem Pert
Set type: genes differentially expressed after treatment with a drug or compound
Resource: https://clue.io/

Up-regulated or higher (51):
- MX1 (MX dynamin like GTPase 1)
- DIRAS3 (DIRAS family GTPase 3)
- SAT1 (spermidine/spermine N1-acetyltransferase 1)
- RAB38 (RAB38, member RAS oncogene family)
- CNN3 (calponin 3)
- PI4KA (phosphatidylinositol 4-kinase alpha)
- SPRY4 (sprouty RTK signaling antagonist 4)
- UCHL1 (ubiquitin C-terminal hydrolase L1)
- CPM (carboxypeptidase M)
- PLAT (plasminogen activator, tissue type)
- RHOV (ras homolog family member V)
- RGS1 (regulator of G protein signaling 1)
- HLA-DQA1 (major histocompatibility complex, class II, DQ alpha 1)
- NT5E (5'-nucleotidase ecto)
- RNASE1 (ribonuclease A family member 1, pancreatic)
- RGCC (regulator of cell cycle)
- PLA2G12A (phospholipase A2 group XIIA)
- XAF1 (XIAP associated factor 1)
- NIBAN1 (niban apoptosis regulator 1)
- PRAME (PRAME nuclear receptor transcriptional regulator)
- EIF5A (eukaryotic translation initiation factor 5A)
- TGFA (transforming growth factor alpha)
- GPX3 (glutathione peroxidase 3)
- GUCY1B1 (guanylate cyclase 1 soluble subunit beta 1)
- VEGFA (vascular endothelial growth factor A)
- IFI6 (interferon alpha inducible protein 6)
- CTSH (cathepsin H)
- FOLR1 (folate receptor alpha)
- MAOA (monoamine oxidase A)
- QPCT (glutaminyl-peptide cyclotransferase)
- HERC6 (HECT and RLD domain containing E3 ubiquitin protein ligase family member 6)
- H1-0 (H1.0 linker histone)
- OLFML2A (olfactomedin like 2A)
- DDX60 (DExD/H-box helicase 60)
- SERPINE1 (serpin family E member 1)
- MT1M (metallothionein 1M)
- PECR (peroxisomal trans-2-enoyl-CoA reductase)
- TARBP1 (tRNA guanosine 2 -O-methyltransferase TARBP1)
- TCEAL9 (transcription elongation factor A like 9)
- GSDME (gasdermin E)
- NAMPT (nicotinamide phosphoribosyltransferase)
- STAT1 (signal transducer and activator of transcription 1)
- ENO2 (enolase 2)
- HDGFL3 (HDGF like 3)
- ADGRF5 (adhesion G protein-coupled receptor F5)
- LGALS1 (galectin 1)
- RGS2 (regulator of G protein signaling 2)
- TSPAN4 (tetraspanin 4)
- THBD (thrombomodulin)
- ADI1 (acireductone dioxygenase 1)
- MLLT11 (MLLT11 transcription factor 7 cofactor)

Down-regulated or lower (61):
ADGRG2, ALCAM, ASS1, BAMBI, CCND1, CDC25A, CEACAM5, CEBPA, CLU, COL11A1, COMP, DKK1, ENPP1, EPHA3, FABP4, FBXO21, FGFR2, FZD7, GAS1, GATA3, GOLT1B, GSPT2, ID2, IFNGR1, JADE2,
KRT7, LPIN1, MAGEA1, MARCKS, NACC2, NAT1, NFKBIA, NR2F6, NTRK2, OLFM1, PCM1, PFKP, PIK3R1, PPIF, PROM1, PTN, RPP38, RRS1, S100A8, SACS, SCGB1D2, SCGB2A2, SEPHS1, SESN1, SLC30A1,
SLC38A1, SLC38A2, SOX4, SPINK1, SUV39H1, TENT5A, TFAP2C, TFF1, TMT1A, USP1, ZFP36L2
